# CEBPA KO MOUSE GSE61468 CREEDSID GENE 1476 DOWN

Organism: Mus musculus (genes given as human orthologs)
Source: ChEA3 benchmark signatures
Content: genes that go down after a single transcription factor is knocked out, knocked down or overexpressed (GEO study)

Genes (278):
SIRPA, ALAS1, SGPL1, NOD1, MPO, FLT3, EPHA7, MIR223, UBE2W, MSRB1, CKAP4, ROGDI, MPEG1, PMAIP1, CD14, MAPKAPK3, FBP1, PGLYRP1, AK4, DHRS7, TLCD4, CX3CR1, HK3, AP3S1, B3GNT8,
TNFAIP1, NCF1, PRSS57, THEMIS2, SERPINB10, TIFAB, MAOA, AHSP, SIGMAR1, CD300LB, CEBPD, CTSS, PYHIN1, CLEC5A, TAGAP, DIO2, MBOAT2, KMO, STOM, SNORA73B, B4GALT4, RAB44, MYO1F, SOAT1, PTGS2,
CYBB, CAMSAP2, DUSP22, GAPT, C1GALT1C1, APP, CLEC7A, POU2F2, SCPEP1, EVI5, PYCR1, VAV3, LGALS1, CARD9, GPR65, MT2A, NRG4, TMEM109, PRTN3, CYP39A1, PLBD1, TMED3, SELE, PLD4, LBP,
DEPDC7, XDH, NRP1, TLR1, TOR3A, CTSH, RHD, TNFRSF14, CLEC9A, HGF, CXCR4, IL6ST, TNFRSF1A, MGST2, ANXA1, CORO7, GRIA3, ADSS1, MEFV, SELENOM, MGST1, LY86, S100A9, ERCC6L, SLC25A21,
SGK3, ITGA1, PIK3C2A, NUAK2, TNFRSF1B, NCLN, IFI30, LONRF3, GJA1, ANXA3, KCNIP3, DUSP7, NXPE2, MAN1C1, IRF8, SERPINF1, HDC, C3, TMEM50B, RND3, MTUS1, APBA1, SQOR, EMB, STON2,
MT1A, NRG1, CSF1R, CSF3R, EGLN3, MS4A2, RASGRP2, CST3, ARHGAP31, BPHL, ABCD2, MET, PKLR, BCL2, CHDH, HEXA, BEX4, S1PR3, TMEM119, FCER1A, SLC38A5, TREM1, ATP1A3, VPS13C, ERMAP,
SSX2IP, GPR160, FKBP11, MILR1, F13A1, DHCR24, SLC8B1, PFKP, FNDC3B, ASNS, CCR2, PARS2, PXYLP1, C1QTNF12, PARP8, GSR, ST8SIA4, CTSZ, FKBP1B, IGSF6, GATM, TIMM10, RAB27A, CTSG, KCNJ2,
SCNN1A, ARL11, SEPTIN10, ABCA9, RHAG, CDS1, PAPSS2, IFNGR2, SLPI, BHLHA15, CD53, JAML, PGAM1, CLCA1, TMEM97, SLC40A1, TENT5A, XIST, CEBPA, GUCA1A, RIOX2, SRM, UNC93B1, SLC16A1, TPM4,
TMEM229B, GSPT2, PHLDB2, CD74, TGFBI, ARSB, GDF3, VIT, CFP, SORL1, SEMA4A, HPSE, TMEM243, OTULINL, TRIB1, LMO4, GPC4, S100A8, TIFA, SPHK1, CD68, NUCB2, ANXA2, ELANE, GSTM1,
GPC3, ATRNL1, FLNB, RBM47, TACSTD2, MIER3, NFAM1, TPD52, S100A6, RPS6KA2, PLOD3, TFEC, SLC49A4, BACE1, ARID3A, MMP8, CXCR2, NFIL3, TMEM150B, PDIA5, SELP, IL31RA, HP, ATP8B4, TSPAN8,
PRAM1, GBP3, PDIA6, LCN2, CLEC12A, GYPA, CSF2RB, PCP4L1, FCGR2B, HYOU1, GALNT3, MS4A3, GDA, IDH1, MMP19, TSPAN2, RASSF4, GPR183, CASP1, SLC22A4, DRAM1, CCL3, AIF1, SDF2L1, CASK,
RNASE12, FAR2, PRG2
